Gene list: LJP008 PC3 24H-rocilinostat-10
Species: Homo sapiens
Database: Enrichr library LINCS L1000 Chem Pert
Set type: genes differentially expressed after treatment with a drug or compound
Resource: https://clue.io/

Up-regulated or higher (159):
AAMDC, ACKR3, ACTB, ADAMTS1, ADRB2, ALDOA, AOPEP, AREG, ARFIP2, ARHGAP29, ASMTL, ATF3, ATP6V1D, BAMBI, BCL3, BIRC3, BLVRA, BTG1, C2CD2L, C2CD5, CALD1, CAP1, CCDC85B, CCL20, CCN1,
CCN2, CCND3, CCNG2, CD24, CD55, CDK2AP2, CDKN1A, CDKN1C, CHSY1, CITED2, CLDN3, CLGN, CSNK1A1, CSRP1, CTH, CTNNA1, CTSC, CXCL1, CXCL2, CYB5A, DDIT4, DEFA5, DHRS2, DNAJC6, DRAP1,
DUSP10, DUSP5, DUSP6, DYRK3, EDNRB, EFNB2, ENPP1, F2RL1, FADS3, FOXO4, GPX3, GRN, GRWD1, H1-2, H2AC6, H2BC5, H3C10, H4C8, HPCAL1, HSBP1, IDI1, IER3, IFI27, IFI30, IFI6,
IGF1R, IGHM, INHBA, ITGA7, JARID2, KCNK1, KHDRBS3, KIAA0040, KIF5C, KRT7, L1CAM, L1TD1, LEPROTL1, LGR4, LIPG, LRP4, MAGEA3, MALT1, MAN1A1, MAN2B1, MAPKAPK2, MCAM, MPC2, MYO1B, NDRG1,
NEU1, NFIL3, NME7, NOSIP, NRCAM, NUP98, OLFM4, OPN3, PACSIN2, PALLD, PAPSS1, PBXIP1, PEG10, PELO, PLAC8, PMAIP1, POLG2, PROM1, PSAP, PTEN, RAB11FIP1, RAB9A, RASA1, RBP1, REG1A,
RHOB, RPS6KA1, RRAD, RTN2, SECISBP2L, SELENOP, SEMA6A, SERPINE1, SKIC2, SLC19A2, SPINK2, SRSF11, STK17A, STX3, STXBP1, TAF10, TARS1, TBX3, THBD, THEMIS2, TIMP3, TIPARP, TNC, TNFSF10, TOMM70,
TPP1, TSPAN13, TUBB2A, TUFT1, UGT2B17, VAT1, VWA5A, WDR44, WDTC1

Down-regulated or lower (168):
TNS3, COMT, IDH2, P2RX4, IGL, CASD1, ENC1, TFDP1, ESR1, FCER1A, MPDU1, HDGFL3, PCLAF, CLC, COL1A2, ESRP1, FBN1, ANXA1, SERPINF1, SERPINA1, GLUL, UCHL1, ADAM12, HMGCS2, COPS3,
CLDN10, UBE2E3, PUS7, PACSIN3, ANP32E, SH3YL1, SLC35F2, DPYSL3, ACOX2, PDE4A, ITGBL1, EFS, EIF2AK2, HOXB2, LMNB1, GATAD1, PLBD1, KCNJ2, SLC5A3, SULF1, PDGFRA, MANSC1, RAB15, TF, MBNL1,
ADI1, SCGB2A1, DEPTOR, NT5E, AZU1, ZNF148, MAPKAPK3, MCM2, COL3A1, SMARCC1, TNNC1, PRNP, LSM14A, COL6A2, SPR, CD36, LMO4, VBP1, MXRA5, KAT6B, PKP4, SUCLG2, KRT23, AUTS2, LTF,
JADE2, AZGP1, TPSAB1, CFH, MSRA, MGP, P4HTM, COPS7A, PRTN3, GALNT12, PPP1CB, DEFB1, SORBS3, FGFR3, ITM2A, MAPK13, TPSB2, DKK1, SPDEF, COL5A2, ALDH5A1, GOLM1, DAZAP2, LOXL1, CIRBP,
FEZ2, RAB25, PDGFC, BEX3, KEAP1, ALDH3A1, TOP2A, LRRC15, SENP6, PDLIM1, VTCN1, EPCAM, HELLS, EFEMP1, SLC2A10, HMGB1, HMGA2, POLE2, ELANE, CCNB2, NTS, PON2, NIBAN1, TLCD3A, TFPI,
AGR2, NREP, NMI, MDK, FOXM1, SLC5A6, KLK11, LSM12, POSTN, SPRR3, NOL3, SCUBE2, DCTD, TYMS, NF1, PLEKHJ1, SFRP1, NME4, HOXB6, PTPRN2, RRM2, NNT, PTPN3, HOXB7, SLC4A4,
NIPSNAP2, HMGB2, MPZL2, GSAP, SPARC, CBR3, ATF5, CDK2AP1, MPO, MYO5C, DPYD, JCHAIN, MUC16, MUC5B, STEAP1, MCM3, ABLIM1, CFB
